MECP2 KO MOUSE GSE8720 CREEDSID GENE 2415 UP
Mus musculus (genes given as human orthologs), ChEA3 benchmark signatures

Content: genes that go up after a single transcription factor is knocked out, knocked down or overexpressed (GEO study)

Genes (261):
AFAP1L1, LYPD6B, PLP1, BOK, CNP, TMEM150C, ADCY6, CBLN2, TMEM232, LMO4, KCNG2, HOOK2, TUBA8, SYT12, SLC26A4, HPCA, OBSCN, GPC5, PM20D2, AKAP5, PTGR3, CCND1, COL25A1, HPSE, TSHZ3,
OLFM3, F2R, TMT1B, MKX, MED27, BMPER, F12, TOP1MT, PREX1, DDB2, LIN7A, CCN1, ANXA11, RNH1, ZDHHC22, CBLN4, HMGB3, PRSS23, SORBS2, SLC24A2, CHST11, RAMP1, SERTM1, G0S2, SLC24A3,
HSD11B1, MEDAG, TRHDE, FOS, MAG, PDE8B, SLC6A16, COL8A1, CPNE5, SLC20A1, ZCCHC10, ADPRS, PTGDS, CD68, LRP12, ZSWIM7, BCL2L11, CHN2, RAB34, DENND4C, DUSP4, VGLL3, LIMCH1, LHFPL6, RNF182,
CTDP1, CERK, ADGRG6, ANKRD37, DCLK3, FNDC5, B3GNT2, TNS1, MYO5C, HES1, OLFM1, TSEN15, INPP5A, ZFYVE16, PDZRN3, MACROD1, RNASEH1, GBE1, SLC17A6, BATF3, PEX12, RNF152, GASK1B, MLH3, ABRA,
LGR5, CAMK2N2, CPNE9, SLC24A4, DISP1, PVALB, LHX2, ATG4A, PDE9A, TMCC2, ARC, TCF7L1, PPM1M, KCNK2, DKKL1, TIPARP, VGLL4, BBS2, CSGALNACT2, SCN5A, CDH4, GRM1, ATP23, SECISBP2, COL6A2,
NPTX1, DMKN, JUN, SAT1, KCNT1, SHISA6, MAL, TESC, UNC5D, TRMT61B, MOBP, RIMS3, CDH9, MOG, VEGFC, TIMM21, CDH20, CDH22, NTSR1, DCC, TOX3, AGA, PCDHB3, PAMR1, CDR2,
CADPS2, LAMB3, PAFAH1B3, TEKT5, ASB11, PDHX, FARS2, PTGFRN, PIR, MTHFD1L, SEPTIN9, IL5, SHB, TAFA2, TSPAN12, APPL2, RBBP9, FBXL4, SLC7A3, PCSK7, ANTXR1, RAI2, TSHZ1, B2M, POP4,
LCE1B, NEXN, ZC3H6, NELL1, ING2, CHRAC1, PLCXD3, ALK, CD302, FLRT3, RCAN2, IER5L, DOCK10, GRHPR, NFIL3, CNTLN, MYO1B, PMAIP1, PPFIBP2, CLDN11, GSTA4, SHD, MID1IP1, MANBA, UBASH3B,
HNRNPH3, UBXN1, PENK, VWC2L, RAB39B, CLIC4, SEMA4C, RASL10A, KCNN1, FBXO32, RASGEF1B, MAN2A1, NSMCE3, ZMAT4, ISOC1, RORA, TRPV6, OPALIN, LPIN1, DDIT4, GPX7, PDP1, PSPH, PBX3, SLC12A8,
SPTSSB, GSG1L, ANKRD33B, COL6A1, RPS4XP3, FHAD1, RRAS, NKAIN4, HUNK, CLDN23, RELL1, TMBIM1, GNPTG, TSHZ2, HS3ST1, SLC25A20, COCH, PPP1R14A, DGUOK, ERMN, ANKRD35, PNPLA7, CRTAC1, NEK7, PLCD3,
WDR90, SORCS3, CD164L2, POLR1HASP, RYR1, OLIG1, PUS1, TXNDC16, FKBP9, MBP, MYH7B
